# CPC006 THP1 6H-pnu 74654-80.0

Organism: Homo sapiens
Source: Enrichr library LINCS L1000 Chem Pert
Set type: genes differentially expressed after treatment with a drug or compound
Resource: https://clue.io/

Up-regulated or higher (126):
- AAGAB (alpha and gamma adaptin binding protein)
- ABR (ABR activator of RhoGEF and GTPase)
- ACAN (aggrecan)
- ADCY2 (adenylate cyclase 2)
- ADGRE5 (adhesion G protein-coupled receptor E5)
- ADH5 (alcohol dehydrogenase 5 (class III), chi polypeptide)
- AFF1 (ALF transcription elongation factor 1)
- AKIRIN2-AS1
- AKR1A1 (aldo-keto reductase family 1 member A1)
- AKR1B1 (aldo-keto reductase family 1 member B)
- ALG12 (ALG12 alpha-1,6-mannosyltransferase)
- ALOX5AP (arachidonate 5-lipoxygenase activating protein)
- ANP32A (acidic nuclear phosphoprotein 32 family member A)
- APEH (acylaminoacyl-peptide hydrolase)
- ASRGL1 (asparaginase and isoaspartyl peptidase 1)
- ATF1 (activating transcription factor 1)
- ATN1 (atrophin 1)
- ATP11B (ATPase phospholipid transporting 11B (putative))
- B4GALT4 (beta-1,4-galactosyltransferase 4)
- BCLAF1 (BCL2 associated transcription factor 1)
- C1QA (complement C1q A chain)
- C2CD2L (C2CD2 like)
- C2CD5 (C2 calcium dependent domain containing 5)
- C2orf68 (chromosome 2 open reading frame 68)
- C5 (complement C5)
- CA14 (carbonic anhydrase 14)
- CAPRIN1 (cell cycle associated protein 1)
- CBLL1 (Cbl proto-oncogene like 1)
- CCDC6 (coiled-coil domain containing 6)
- CCKAR (cholecystokinin A receptor)
- CCL25 (C-C motif chemokine ligand 25)
- CCND2 (cyclin D2)
- CDC14B (cell division cycle 14B)
- CDH3 (cadherin 3)
- CDHR1 (cadherin related family member 1)
- CEP76 (centrosomal protein 76)
- CFH (complement factor H)
- CGGBP1 (CGG triplet repeat binding protein 1)
- CLCN4 (Cl-/H+ antiporter 4)
- CLDN18 (claudin 18)
- CLDN7 (claudin 7)
- CLIP1 (CAP-Gly domain containing linker protein 1)
- CNOT6 (CCR4-NOT transcription complex subunit 6)
- COX7C (cytochrome c oxidase subunit 7C)
- CPA2 (carboxypeptidase A2)
- CPD (carboxypeptidase D)
- CSF3R (colony stimulating factor 3 receptor)
- CTNNAL1 (catenin alpha like 1)
- DTL (denticleless E3 ubiquitin protein ligase adapter)
- EAF2 (ELL associated factor 2)
- EI24 (EI24 autophagy associated transmembrane protein)
- EIF2B3 (eukaryotic translation initiation factor 2B subunit gamma)
- ELP3 (elongator acetyltransferase complex subunit 3)
- EPHA3 (EPH receptor A3)
- EPS8L1 (EPS8 signaling adaptor L1)
- ERAP1 (endoplasmic reticulum aminopeptidase 1)
- ERG28 (ergosterol biosynthesis 28 homolog)
- ERLIN1 (ER lipid raft associated 1)
- ETV2 (ETS variant transcription factor 2)
- EXT1 (exostosin glycosyltransferase 1)
- FBXL12 (F-box and leucine rich repeat protein 12)
- FBXO9 (F-box protein 9)
- FOXO3 (forkhead box O3)
- GAPDH (glyceraldehyde-3-phosphate dehydrogenase)
- GATA2 (GATA binding protein 2)
- GJB3 (gap junction protein beta 3)
- GPER1 (G protein-coupled estrogen receptor 1)
- GRK6 (G protein-coupled receptor kinase 6)
- H2BC8 (H2B clustered histone 8)
- HAGH (hydroxyacylglutathione hydrolase)
- HAUS5 (HAUS augmin like complex subunit 5)
- HDAC6 (histone deacetylase 6)
- HNRNPH3 (heterogeneous nuclear ribonucleoprotein H3)
- HSPB1 (heat shock protein family B (small) member 1)
- HUNK (hormonally up-regulated Neu-associated kinase)
- HUS1 (HUS1 checkpoint clamp component)
- IDH3A (isocitrate dehydrogenase (NAD(+)) 3 catalytic subunit alpha)
- IFT74 (intraflagellar transport 74)
- ITGB3 (integrin subunit beta 3)
- ITM2B (integral membrane protein 2B)
- ITPR1 (inositol 1,4,5-trisphosphate receptor type 1)
- KANSL2 (KAT8 regulatory NSL complex subunit 2)
- KAT8 (lysine acetyltransferase 8)
- KCNJ1 (potassium inwardly rectifying channel subfamily J member 1)
- KDM4B (lysine demethylase 4B)
- KIF18B (kinesin family member 18B)
- LDOC1 (LDOC1 regulator of NFKB signaling)
- LILRA5 (leukocyte immunoglobulin like receptor A5)
- MAP7 (microtubule associated protein 7)
- MAPK1IP1L (mitogen-activated protein kinase 1 interacting protein 1 like)
- MARS1 (methionyl-tRNA synthetase 1)
- MSX1 (msh homeobox 1)
- MTHFD2 (methylenetetrahydrofolate dehydrogenase (NADP+ dependent) 2, methenyltetrahydrofolate cyclohydrolase)
- NAP1L1 (nucleosome assembly protein 1 like 1)
- NOSIP (nitric oxide synthase interacting protein)
- NPHS2 (NPHS2 stomatin family member, podocin)
- NPRL2 (NPR2 like, GATOR1 complex subunit)
- NR2F6 (nuclear receptor subfamily 2 group F member 6)
- NTRK2 (neurotrophic receptor tyrosine kinase 2)
- OGT (O-linked N-acetylglucosamine (GlcNAc) transferase)
- P2RY2 (purinergic receptor P2Y2)
- PGAM1 (phosphoglycerate mutase 1)
- PIH1D1 (PIH1 domain containing 1)
- PNLIPRP2 (pancreatic lipase related protein 2 (gene/pseudogene))
- PPM1H (protein phosphatase, Mg2+/Mn2+ dependent 1H)
- PPP1R12B (protein phosphatase 1 regulatory subunit 12B)
- PPP1R7 (protein phosphatase 1 regulatory subunit 7)
- PTBP2 (polypyrimidine tract binding protein 2)
- RAB11A (RAB11A, member RAS oncogene family)
- RARB (retinoic acid receptor beta)
- RBCK1 (RANBP2-type and C3HC4-type zinc finger containing 1)
- REX1BD (required for excision 1-B domain containing)
- RPAIN (RPA interacting protein)
- RPS6KB1 (ribosomal protein S6 kinase B1)
- SLC19A4P (solute carrier family 19 member 4, pseudogene)
- SLC25A13 (solute carrier family 25 member 13)
- STX1A (syntaxin 1A)
- SYNRG (synergin gamma)
- TBC1D1 (TBC1 domain family member 1)
- TBC1D31 (TBC1 domain family member 31)
- TERF2IP (TERF2 interacting protein)
- VAPB (VAMP associated protein B and C)
- ZSCAN5A (zinc finger and SCAN domain containing 5A)
- ZSWIM1 (zinc finger SWIM-type containing 1)
- ZWINT (ZW10 interacting kinetochore protein)
- ZXDC (ZXD family zinc finger C)

Down-regulated or lower (66):
- NIPSNAP2 (nipsnap homolog 2)
- EIF4A1 (eukaryotic translation initiation factor 4A1)
- GUCY1A2 (guanylate cyclase 1 soluble subunit alpha 2)
- BHMT2 (betaine--homocysteine S-methyltransferase 2)
- SPEN (spen family transcriptional repressor)
- CYP3A4 (cytochrome P450 family 3 subfamily A member 4)
- EED (embryonic ectoderm development)
- GYG2 (glycogenin 2)
- CDK7 (cyclin dependent kinase 7)
- APRT (adenine phosphoribosyltransferase)
- ATP6V1D (ATPase H+ transporting V1 subunit D)
- ALDH6A1 (aldehyde dehydrogenase 6 family member A1)
- CTSD (cathepsin D)
- SMNDC1 (survival motor neuron domain containing 1)
- RPL39L (ribosomal protein L39 like)
- ARF1 (ARF GTPase 1)
- AHNAK (AHNAK nucleoprotein)
- ATRX (ATRX chromatin remodeler)
- CAST (calpastatin)
- EPHX2 (epoxide hydrolase 2)
- DPY19L2P2 (DPY19L2 pseudogene 2)
- LHX1 (LIM homeobox 1)
- IER3 (immediate early response 3)
- ZNF451 (zinc finger protein 451)
- FLAD1 (flavin adenine dinucleotide synthetase 1)
- EPAS1 (endothelial PAS domain protein 1)
- ITFG1 (integrin alpha FG-GAP repeat containing 1)
- CCDC92 (coiled-coil domain containing 92)
- CAPNS1 (calpain small subunit 1)
- DUSP7 (dual specificity phosphatase 7)
- DKC1 (dyskerin pseudouridine synthase 1)
- HPRT1 (hypoxanthine phosphoribosyltransferase 1)
- IER3IP1 (immediate early response 3 interacting protein 1)
- EIF2B2 (eukaryotic translation initiation factor 2B subunit beta)
- CD84 (CD84 molecule)
- HOXD10 (homeobox D10)
- EFCAB11 (EF-hand calcium binding domain 11)
- CSH1 (chorionic somatomammotropin hormone 1)
- CCNF (cyclin F)
- RAI14 (retinoic acid induced 14)
- ATF5 (activating transcription factor 5)
- HMGCS1 (3-hydroxy-3-methylglutaryl-CoA synthase 1)
- C6orf62 (chromosome 6 open reading frame 62)
- CYP2A7 (cytochrome P450 family 2 subfamily A member 7)
- DPP6 (dipeptidyl peptidase like 6)
- LDLRAD4 (low density lipoprotein receptor class A domain containing 4)
- ARL6IP4 (ARF like GTPase 6 interacting protein 4)
- ABCF1 (ATP binding cassette subfamily F member 1)
- CDC45 (cell division cycle 45)
- ACAT1 (acetyl-CoA acetyltransferase 1)
- ARMH3 (armadillo like helical domain containing 3)
- IFNA2 (interferon alpha 2)
- CEP85 (centrosomal protein 85)
- EIF4EBP1 (eukaryotic translation initiation factor 4E binding protein 1)
- NRAS (NRAS proto-oncogene, GTPase)
- COBLL1 (cordon-bleu WH2 repeat protein like 1)
- COMT (catechol-O-methyltransferase)
- TMEM267 (transmembrane protein 267)
- CBFA2T2 (CBFA2/RUNX1 partner transcriptional co-repressor 2)
- NOTCH1 (notch receptor 1)
- AKR1C1 (aldo-keto reductase family 1 member C1)
- ATXN7L1 (ataxin 7 like 1)
- FGFR3 (fibroblast growth factor receptor 3)
- KNOP1 (lysine rich nucleolar protein 1)
- ITGB5 (integrin subunit beta 5)
- ADCK2 (aarF domain containing kinase 2)
